# BRD-K94012289_OSI-027_HA1E_24_h_10_um

Organism: Homo sapiens
Source: Harmonizome dataset LINCS L1000 CMAP Signatures of Differentially Expressed Genes for Small Molecules
Set type: small molecule perturbation
Association: gene-small molecule associations by differential expression of gene following small molecule perturbation
Measurement: gene expression by L1000 assay

Increased expression (125):
- DNMT3A (DNA methyltransferase 3 alpha)
- FOXN3 (forkhead box N3)
- CEP57 (centrosomal protein 57)
- LTA4H (leukotriene A4 hydrolase)
- DDB2 (damage specific DNA binding protein 2)
- IGBP1 (immunoglobulin binding protein 1)
- TRAPPC6A (trafficking protein particle complex subunit 6A)
- HEXB (hexosaminidase subunit beta)
- KLHL24 (kelch like family member 24)
- CUTA (cutA divalent cation tolerance homolog)
- GREM1 (gremlin 1, DAN family BMP antagonist)
- EVL (Enah/Vasp-like)
- CCNI (cyclin I)
- PLAU (plasminogen activator, urokinase)
- ZNF277 (zinc finger protein 277)
- PGLS (6-phosphogluconolactonase)
- BRD3 (bromodomain containing 3)
- ANKRD36B (ankyrin repeat domain 36B)
- LETMD1 (LETM1 domain containing 1)
- EIF2D (eukaryotic translation initiation factor 2D)
- PPP2R5C (protein phosphatase 2 regulatory subunit B'gamma)
- MCOLN1 (mucolipin TRP cation channel 1)
- ZNF32 (zinc finger protein 32)
- RPL22 (ribosomal protein L22)
- PARP6 (poly(ADP-ribose) polymerase family member 6)
- ATP5MC2 (ATP synthase membrane subunit c locus 2)
- MAN1C1 (mannosidase alpha class 1C member 1)
- CTSK (cathepsin K)
- ETHE1 (ETHE1 persulfide dioxygenase)
- OSBPL1A (oxysterol binding protein like 1A)
- IRS2 (insulin receptor substrate 2)
- NPC2 (NPC intracellular cholesterol transporter 2)
- RPL36 (ribosomal protein L36)
- EPCAM (epithelial cell adhesion molecule)
- AKR7A3 (aldo-keto reductase family 7 member A3)
- MMP7 (matrix metallopeptidase 7)
- F2R (coagulation factor II thrombin receptor)
- CHI3L1 (chitinase 3 like 1)
- WDR45 (WD repeat domain 45)
- SYNE2 (spectrin repeat containing nuclear envelope protein 2)
- MID1 (midline 1)
- SQOR (sulfide quinone oxidoreductase)
- MMP11 (matrix metallopeptidase 11)
- PILRB (paired immunoglobin like type 2 receptor beta)
- CIRBP (cold inducible RNA binding protein)
- ATP9A (ATPase phospholipid transporting 9A)
- GPX4 (glutathione peroxidase 4)
- LINC00342 (long independently transcribed non-coding RNA 342)
- EIF3F (eukaryotic translation initiation factor 3 subunit F)
- POSTN (periostin)
- SLC35E2B (solute carrier family 35 member E2B)
- IKZF1 (IKAROS family zinc finger 1)
- HEBP1 (heme binding protein 1)
- GPNMB (glycoprotein nmb)
- AKR7A2 (aldo-keto reductase family 7 member A2)
- GALC (galactosylceramidase)
- IQGAP1 (IQ motif containing GTPase activating protein 1)
- PLAAT3 (phospholipase A and acyltransferase 3)
- QARS
- FAR2 (fatty acyl-CoA reductase 2)
- ABCG1 (ATP binding cassette subfamily G member 1)
- RELB (RELB proto-oncogene, NF-kB subunit)
- CDK5RAP3 (CDK5 regulatory subunit associated protein 3)
- CTSD (cathepsin D)
- NSA2 (NSA2 ribosome biogenesis factor)
- SFRP4 (secreted frizzled related protein 4)
- ASPN (asporin)
- NOP53 (NOP53 ribosome biogenesis factor)
- GUSB (glucuronidase beta)
- IMPDH2 (inosine monophosphate dehydrogenase 2)
- ESD (esterase D)
- CAMLG (calcium modulating ligand)
- GSTK1 (glutathione S-transferase kappa 1)
- AMDHD2 (amidohydrolase domain containing 2)
- ANKRD36 (ankyrin repeat domain 36)
- CDKN1A (cyclin dependent kinase inhibitor 1A)
- INHBA (inhibin subunit beta A)
- EIF4B (eukaryotic translation initiation factor 4B)
- HAUS4 (HAUS augmin like complex subunit 4)
- BGN (biglycan)
- SQSTM1 (sequestosome 1)
- HLA-DPA1 (major histocompatibility complex, class II, DP alpha 1)
- GLG1 (golgi glycoprotein 1)
- CEBPB (CCAAT enhancer binding protein beta)
- GAS6 (growth arrest specific 6)
- SULF1 (sulfatase 1)
- SNHG32 (small nucleolar RNA host gene 32)
- CCNG1 (cyclin G1)
- ABCA1 (ATP binding cassette subfamily A member 1)
- EIF3K (eukaryotic translation initiation factor 3 subunit K)
- EIF3E (eukaryotic translation initiation factor 3 subunit E)
- TPP1 (tripeptidyl peptidase 1)
- SPG11 (SPG11 vesicle trafficking associated, spatacsin)
- WDR13 (WD repeat domain 13)
- FXR1 (FMR1 autosomal homolog 1)
- EIF2S3 (eukaryotic translation initiation factor 2 subunit gamma)
- ITGB4 (integrin subunit beta 4)
- GOLGA8H (golgin A8 family member H)
- KLF13 (KLF transcription factor 13)
- DAPK1 (death associated protein kinase 1)
- YPEL1 (yippee like 1)
- SPATA20 (spermatogenesis associated 20)
- EPB41L4B (erythrocyte membrane protein band 4.1 like 4B)
- PAN2 (poly(A) specific ribonuclease subunit PAN2)
- HDAC6 (histone deacetylase 6)
- CCDC85B (coiled-coil domain containing 85B)
- ME3 (malic enzyme 3)
- DALRD3 (DALR anticodon binding domain containing 3)
- KDM5D (lysine demethylase 5D)
- 1060P11.3
- SOX4 (SRY-box transcription factor 4)
- SLC25A6 (solute carrier family 25 member 6)
- CSNK2A2 (casein kinase 2 alpha 2)
- HOOK2 (hook microtubule tethering protein 2)
- NONO (non-POU domain containing octamer binding)
- RFNG (RFNG O-fucosylpeptide 3-beta-N-acetylglucosaminyltransferase)
- C14orf132 (chromosome 14 open reading frame 132)
- ITPR3 (inositol 1,4,5-trisphosphate receptor type 3)
- GATA3 (GATA binding protein 3)
- COL10A1 (collagen type X alpha 1 chain)
- SURF1 (SURF1 cytochrome c oxidase assembly factor)
- DDX3Y (DEAD-box helicase 3 Y-linked)
- NOTCH1 (notch receptor 1)
- N4BP2L1 (NEDD4 binding protein 2 like 1)
- CYBRD1 (cytochrome b reductase 1)

Decreased expression (132):
- SLC2A6 (solute carrier family 2 member 6)
- TNS1 (tensin 1)
- SYNCRIP (synaptotagmin binding cytoplasmic RNA interacting protein)
- RDH11 (retinol dehydrogenase 11)
- INSIG1 (insulin induced gene 1)
- PNP (purine nucleoside phosphorylase)
- SDF2L1 (stromal cell derived factor 2 like 1)
- CYP51A1 (cytochrome P450 family 51 subfamily A member 1)
- PCOLCE2 (procollagen C-endopeptidase enhancer 2)
- TSLIG3A (tRNA splicing ligase complex subunit 3A)
- MLLT11 (MLLT11 transcription factor 7 cofactor)
- NOP16 (NOP16 nucleolar protein)
- NAV3 (neuron navigator 3)
- HMGCR (3-hydroxy-3-methylglutaryl-CoA reductase)
- ROBO1 (roundabout guidance receptor 1)
- KCNK3 (potassium two pore domain channel subfamily K member 3)
- GSTM3 (glutathione S-transferase mu 3)
- ATP2B4 (ATPase plasma membrane Ca2+ transporting 4)
- SELENOT (selenoprotein T)
- HMGCS1 (3-hydroxy-3-methylglutaryl-CoA synthase 1)
- SCD (stearoyl-CoA desaturase)
- SEC24D (SEC24 homolog D, COPII component)
- PEG3 (paternally expressed 3)
- MYCBP (MYC binding protein)
- KRT4 (keratin 4)
- IDI1 (isopentenyl-diphosphate delta isomerase 1)
- XIST (X inactive specific transcript)
- ARHGDIB (Rho GDP dissociation inhibitor beta)
- CLU (clusterin)
- SDC2 (syndecan 2)
- IGFBP2 (insulin like growth factor binding protein 2)
- SEC24A (SEC24 homolog A, COPII component)
- KDELR3 (KDEL endoplasmic reticulum protein retention receptor 3)
- KDELR2 (KDEL endoplasmic reticulum protein retention receptor 2)
- FOLR1 (folate receptor alpha)
- SLC7A5 (solute carrier family 7 member 5)
- MAL (mal, T cell differentiation protein (MAL blood group))
- TACSTD2 (tumor associated calcium signal transducer 2)
- SUB1 (SUB1 regulator of transcription)
- CCL2 (C-C motif chemokine ligand 2)
- CCL20 (C-C motif chemokine ligand 20)
- MT1X (metallothionein 1X)
- PHLDA2 (pleckstrin homology like domain family A member 2)
- FKBP14 (FKBP prolyl isomerase 14)
- BLNK (B cell linker)
- SLC26A2 (solute carrier family 26 member 2)
- P4HA2 (prolyl 4-hydroxylase subunit alpha 2)
- AMD1 (adenosylmethionine decarboxylase 1)
- MT1E (metallothionein 1E)
- MSMO1 (methylsterol monooxygenase 1)
- GLIPR1 (GLI pathogenesis related 1)
- ABAT (4-aminobutyrate aminotransferase)
- ELOVL6 (ELOVL fatty acid elongase 6)
- SRPRB (SRP receptor subunit beta)
- ME1 (malic enzyme 1)
- LDLR (low density lipoprotein receptor)
- PFKFB3 (6-phosphofructo-2-kinase/fructose-2,6-biphosphatase 3)
- LAPTM4B (lysosomal protein transmembrane 4 beta)
- ITGAE (integrin subunit alpha E)
- CHORDC1 (cysteine and histidine rich domain containing 1)
- EMP3 (epithelial membrane protein 3 (MAM blood group))
- GOLT1B (golgi transport 1B)
- PPP1R3C (protein phosphatase 1 regulatory subunit 3C)
- PEG10 (paternally expressed 10)
- CCT5 (chaperonin containing TCP1 subunit 5)
- KANK1 (KN motif and ankyrin repeat domains 1)
- PYCR1 (pyrroline-5-carboxylate reductase 1)
- MALL (mal, T cell differentiation protein like)
- LSM1 (LSM1 homolog, mRNA degradation associated)
- SCRG1 (stimulator of chondrogenesis 1)
- IGFBP3 (insulin like growth factor binding protein 3)
- AQP3 (aquaporin 3 (Gill blood group))
- ARG2 (arginase 2)
- NME1 (NME/NM23 nucleoside diphosphate kinase 1)
- BNIP3 (BCL2 interacting protein 3)
- BCAT1 (branched chain amino acid transaminase 1)
- ODC1 (ornithine decarboxylase 1)
- LGMN (legumain)
- FASTKD3 (FASTK mitochondrial RNA regulator 3)
- S100A4 (S100 calcium binding protein A4)
- MRPL13 (mitochondrial ribosomal protein L13)
- PGM3 (phosphoglucomutase 3)
- XBP1 (X-box binding protein 1)
- C1orf116 (chromosome 1 open reading frame 116)
- EGF (epidermal growth factor)
- SQLE (squalene epoxidase)
- PEA15 (proliferation and apoptosis adaptor protein 15)
- STK17A (serine/threonine kinase 17a)
- TIMM23 (translocase of inner mitochondrial membrane 23)
- ALB (albumin)
- MIR22HG (MIR22 host gene)
- HYOU1 (hypoxia up-regulated 1)
- SSR1 (signal sequence receptor subunit 1)
- YARS1 (tyrosyl-tRNA synthetase 1)
- TUBB2A (tubulin beta 2A class IIa)
- RBX1 (ring-box 1)
- RHOB (ras homolog family member B)
- HSPA5 (heat shock protein family A (Hsp70) member 5)
- PGK1 (phosphoglycerate kinase 1)
- CALU (calumenin)
- ADAM19 (ADAM metallopeptidase domain 19)
- NT5DC2 (5'-nucleotidase domain containing 2)
- PDIA6 (protein disulfide isomerase family A member 6)
- ALDOC (aldolase, fructose-bisphosphate C)
- ADI1 (acireductone dioxygenase 1)
- ENO1 (enolase 1)
- ARF4 (ARF GTPase 4)
- IGFBP5 (insulin like growth factor binding protein 5)
- PLOD2 (procollagen-lysine,2-oxoglutarate 5-dioxygenase 2)
- DHCR24 (24-dehydrocholesterol reductase)
- HEXIM1 (HEXIM P-TEFb complex subunit 1)
- MT1F (metallothionein 1F)
- FCER1A (Fc epsilon receptor Ia)
- TNC (tenascin C)
- PKM (pyruvate kinase M1/2)
- SPTSSA (serine palmitoyltransferase small subunit A)
- EPHX1 (epoxide hydrolase 1)
- CYP4B1 (cytochrome P450 family 4 subfamily B member 1)
- MED21 (mediator complex subunit 21)
- LRRC59 (leucine rich repeat containing 59)
- CD47 (CD47 molecule)
- PSAT1 (phosphoserine aminotransferase 1)
- EPHA3 (EPH receptor A3)
- WFDC2 (WAP four-disulfide core domain 2)
- PSME3 (proteasome activator subunit 3)
- P4HA1 (prolyl 4-hydroxylase subunit alpha 1)
- DDIT4 (DNA damage inducible transcript 4)
- HSPB8 (heat shock protein family B (small) member 8)
- GSTA1 (glutathione S-transferase alpha 1)
- TIMM17A (translocase of inner mitochondrial membrane 17A)
- DBI (diazepam binding inhibitor, acyl-CoA binding protein)
- AK4 (adenylate kinase 4)
